Gene list: CPC009 HEPG2 6H-BRD-K63239300-10.0
Species: Homo sapiens
Database: Enrichr library LINCS L1000 Chem Pert
Set type: genes differentially expressed after treatment with a drug or compound
Resource: https://clue.io/

Up-regulated or higher (56):
KCND3, TLE4, RARB, KRT5, TADA3, HNF4A, ALDH9A1, PMP22, COL10A1, G6PC2, KIF22, BCKDHB, NPRL3, ABI2, NR3C2, CDKN1A, TANK, KDELR2, TRAPPC10, EPS8, TCP11L1, DUSP7, KCNJ14, PLEKHH3, AAK1,
CLEC1B, ITSN1, RRAGA, DTNA, IFNAR1, PGGT1B, BICRA, KIR2DS5, SASH3, CHD5, ADAM17, IFT122, NR3C1, HTR5A, LMX1B, SMYD3, PAH, ITCH, NPBWR2, MBD3, ATRX, FLJ42627, NUDT7, OGT, ATP6V0A1,
NR0B1, NR0B2, KDM4C, BMP7, IL17RC, SEC63

Down-regulated or lower (53):
- BMP15 (bone morphogenetic protein 15)
- DPT (dermatopontin)
- GATA3 (GATA binding protein 3)
- CDK10 (cyclin dependent kinase 10)
- FDPS (farnesyl diphosphate synthase)
- ADSS2 (adenylosuccinate synthase 2)
- NALF2 (NALCN channel auxiliary factor 2)
- FGA (fibrinogen alpha chain)
- GOLGA2 (golgin A2)
- BABAM2 (BRISC and BRCA1 A complex member 2)
- ATXN7L1 (ataxin 7 like 1)
- PLSCR1 (phospholipid scramblase 1)
- ASPN (asporin)
- CD6 (CD6 molecule)
- ARHGAP25 (Rho GTPase activating protein 25)
- NRG1 (neuregulin 1)
- AGXT (alanine--glyoxylate aminotransferase)
- CD7 (CD7 molecule)
- CSF2RA (colony stimulating factor 2 receptor subunit alpha)
- CUL4B (cullin 4B)
- CLCNKB (chloride voltage-gated channel Kb)
- SGF29 (SAGA complex associated factor 29)
- IGFBP1 (insulin like growth factor binding protein 1)
- CYB5B (cytochrome b5 type B)
- DNAJC9 (DnaJ heat shock protein family (Hsp40) member C9)
- CLN5 (CLN5 lysosomal BMP synthase)
- DDX19A (DEAD-box helicase 19A)
- CLEC7A (C-type lectin domain containing 7A)
- GH1 (growth hormone 1)
- PPP1R17 (protein phosphatase 1 regulatory subunit 17)
- FASTKD1 (FASTK mitochondrial RNA regulator 1)
- LHFPL6 (LHFPL tetraspan subfamily member 6)
- PPP2R5D (protein phosphatase 2 regulatory subunit B'delta)
- APEH (acylaminoacyl-peptide hydrolase)
- CACNA1I (calcium voltage-gated channel subunit alpha1 I)
- ASMT (acetylserotonin O-methyltransferase)
- FEV (FEV transcription factor, ETS family member)
- CRK (CRK proto-oncogene, adaptor protein)
- ARHGAP33 (Rho GTPase activating protein 33)
- ALDH1A3 (aldehyde dehydrogenase 1 family member A3)
- ACKR4 (atypical chemokine receptor 4)
- PANX1 (pannexin 1)
- DR1 (down-regulator of transcription 1)
- CHD7 (chromodomain helicase DNA binding protein 7)
- CDK2 (cyclin dependent kinase 2)
- DOCK9 (dedicator of cytokinesis 9)
- HBB (hemoglobin subunit beta)
- AMOT (angiomotin)
- FNDC4 (fibronectin type III domain containing 4)
- BBS4 (Bardet-Biedl syndrome 4)
- DDR1 (discoidin domain receptor tyrosine kinase 1)
- EIF5A (eukaryotic translation initiation factor 5A)
- DICER1 (dicer 1, ribonuclease III)
